Gene list: AGXT
Species: Homo sapiens
Database: Harmonizome dataset LINCS L1000 CMAP CRISPR Knockout Consensus Signatures
Description: alanine-glyoxylate aminotransferase. This gene is expressed only in the liver and the encoded protein is localized mostly in the peroxisomes, where it is involved in glyoxylate detoxification. Mutations in this gene, some of which alter subcellular targetting, have been associated with type I primary hyperoxaluria. [provided by RefSeq, Jul 2008] (NCBI Entrez Gene Database, 189)
Link: https://ncbi.nlm.nih.gov/gene/189
Set type: gene perturbation
Association: gene-gene associations by differential expression of gene A following perturbation of gene B
Measurement: gene expression by L1000 assay

Increased expression (250):
CRYAB, KRT7, HSPB8, MGLL, RTN2, FHL1, SERPINF1, NUAK1, AQP1, INHBA, IFI27, THBS2, PSMB9, ADAMTS1, APOD, CXCL12, DCN, PRUNE2, ATF3, SIK1, KRT19, GPNMB, HLA-DQA1, ADIRF, NNMT,
CHRDL1, CMAHP, CD36, ACSL1, CXCL14, CHMP4A, SERPING1, AKAP12, PIP, MX1, C1S, CLU, DCLK1, IRS2, PDLIM3, ACP5, ANOS1, UTP14A, NTRK2, NFATC3, IGFBP5, LMCD1, LIMCH1, ASS1, PDGFRA,
HEY1, MMP19, CPE, CFB, ADAMTS5, TLR4, ANGPTL2, PTGDS, LUM, MSMB, PLA2G2A, CILP, MAP4K4, SYNM, CEP15, IL6, ACAT1, RELN, SASH1, MFAP5, MEF2C, FAM107A, SPOCK1, SCGB2A2, SLC44A4,
RIN2, IFITM1, CP, GPX3, SLN, C1R, PMP22, TCIM, SPON2, SUV39H1, NCALD, MCOLN1, MAPK1IP1L, SLC1A1, PTGIS, HLA-C, EPRS1, ECM2, DUSP3, RARRES1, EHD3, ASAH1, PQBP1, NRCAM, BICC1,
PRKACB, PFKFB3, DNAJB1, AGTR1, DPT, FASN, PKIG, GABARAPL1, IGF1, PSAP, ARHGEF10, IL1R1, GPRC5B, AEBP1, SPRED2, NFIB, KMO, ISLR, SMYD3, ACKR1, DACH1, C5AR1, RARRES2, SPON1, FBLN2,
SERPINB6, PIK3IP1, CIAPIN1, TAP1, RAP1GAP2, BCHE, NUDT4, MYBPC1, IRAK1, PCNA, FEZ1, CLEC3B, ADIPOQ, MLPH, CYFIP2, VCAN, NKX3-1, HLA-F, PLIN1, CSRP2, NPY1R, STON1, ACLY, PSMB8, MT1X,
GTF3A, TUBA1A, ZW10, GPX1, MMP7, CDH11, HSPA1A, BLMH, TYROBP, TFF1, CCN2, RNPS1, PLIN2, EEF1A2, WDR45, RAPSN, XYLT1, ABCA8, STK10, PCOLCE, ADH1B, UBE2L6, BEX4, CYP1B1, COL14A1,
KCND3, PRR5, TSPAN1, DMTF1, DIXDC1, FBLN5, INSM1, TBX3, GATAD2A, NUP85, HTATIP2, DKK2, CNTN1, NAV3, TIMP4, TCTA, MAF, CTSF, IRF9, ID4, IDO1, ADARB1, C3, DEPP1, SERPINB2,
RRAGD, WARS1, VDAC1, HNRNPM, VWF, PSMD2, FABP4, RGS16, HSD17B10, DDX39A, TTN, MXRA7, C1QA, TSPYL5, SPHK1, TRIB3, IFI6, COMP, NES, TIMM17B, DNAJC12, C2, LDOC1, CTSW, CNDP2,
RABAC1, DNAJC7, ISG15, ITIH5, OSR2, BTG1, FGF13, TMEM47, RAI2, FGFR1, ADCY2, SRPX, SLCO4A1, LYVE1, CEL, NUPR1, ASNS, PSMB10, NR4A1, NBL1, GREM1, CLDN3, PKIA, LAMP1, OLFM1

Decreased expression (250):
RNF128, CA2, FGFR3, PAK1, NUSAP1, F2RL1, ITGA6, DHRS2, PHACTR2, LGALS2, NT5E, MMP12, HPGD, ADAM10, ALDH3A2, PITX3, DCUN1D4, SPRR3, ADORA2B, ABCC3, IQGAP2, MPZL2, ANXA10, MDFIC, PLOD2,
CAV2, FZD6, PEG3, STEAP1, S100A10, FAM120A, CDS1, FDX1, ARHGEF12, IL6ST, LEF1, CLPX, ATAD2, SLC47A1, DUSP6, ELP1, ALB, LGALS13, GATM, PHLDA1, PHLDA2, MICA, SLC16A1, MATN2, LTBP1,
TGFA, HACD3, S100A7, PCLAF, ANP32E, ATP5F1C, CD9, GALNT3, DCPH1, DAPK1, HMGCS2, SPRR1B, SULT1B1, USP6NL, RAB38, SPINK1, PLS1, PLK1, IL1RAP, VPS28, CD59, ZMYND11, ACOX2, MYO6, SERPINA5,
COMT, CA12, AUH, SHTN1, KIF5B, SMARCA1, APOH, FMO5, ME2, ENOPH1, UGT2A3, CCNE2, DKK1, MALL, KIF14, DPYD, KRT13, TSPAN5, PRKRA, C2CD5, FOXD1, MEIS2, SEC31A, PON3, NNT,
GPR37, APOA1, ADD3, LRRFIP1, EGFR, SPAG1, F5, PHKA1, ANKMY2, ARL14, CREG1, SMAGP, MAGEA3, PLSCR4, CALML4, FGG, TSPAN6, SULT1E1, IGFBP2, ANO1, CTNNAL1, PKP2, IPO5, MICAL2, CD164,
JADE2, SCARB2, H1-0, CPPED1, TACSTD2, NHERF1, GRB14, VSNL1, LAPTM4B, XIC, UBA6, PTPRE, GRSF1, NIBAN1, TOM1L1, EZH2, RGS20, SLC25A24, CRABP2, COL1A2, EPS8, FASTKD1, MARCHF7, FCGBP, MYO5C,
CERS2, OXA1L, ACAA1, CD200, RCHY1, CDA, ETNK1, MAGEA4, AGPAT5, ASGR2, TM4SF4, FOXA2, LY6D, MAPK1, CYFIP1, PLCE1, PTER, ABCD3, MAN2A1, ENOSF1, AP1AR, P2RY2, PGAP1, SERPINB3, MTM1,
SPRR1A, CREB1, B3GNT2, HOXA10, SPINK5, CCNC, NETO2, ODAM, RPS26, HSD3B2, KLHL23, H2AX, PTBP3, PACSIN3, MERTK, TLK1, CHI3L1, ARHGAP32, ANKRD46, DNAJA3, B4GALT4, PPP2R5E, CXCL13, PITX1, HAT1,
SVIL, BTG3, KRAS, PDE8A, IL7, GUCY2C, DDX21, TMEM255A, GNAQ, CKS2, APOC3, SEC11A, DIRAS3, GLUD2, LTA4H, IVL, COQ2, CCNG1, NR5A2, EIF3E, SUN1, ATP11B, ADM, TMPRSS11E, APOA2,
HSDL2, DPY19L4, WT1, ANG, HBS1L, NPTN, ATP6V1D, PAH, SMC2, COPS2, NDC1, SMC4, TMEM165, FLNB, NDUFA5, ARL5A, GNG10, FAM162A, ABITRAM, SYNJ2, AREG, LSR, PTP4A1, GSAP, PRDX3
